Organism: Homo sapiens
Source: Harmonizome dataset NIBR DRUG-seq U2OS MoA Box Gene Expression Profiles
Set type: drug perturbation
Association: gene-drug perturbation associations by differential expression of gene following drug perturbation
Measurement: gene expression by RNA-seq

Increased expression (9):
- GAPDH (glyceraldehyde-3-phosphate dehydrogenase)
- RPL35 (ribosomal protein L35)
- CSNK2B (casein kinase 2 beta)
- C19orf33 (chromosome 19 open reading frame 33)
- KLRC3 (killer cell lectin like receptor C3)
- FAU (FAU ubiquitin like and ribosomal protein S30 fusion)
- ROMO1 (reactive oxygen species modulator 1)
- DNAJC8 (DnaJ heat shock protein family (Hsp40) member C8)
- TUBA1B (tubulin alpha 1b)

Decreased expression (5):
- SMARCD1 (SWI/SNF related BAF chromatin remodeling complex subunit D1)
- CMTR1 (cap methyltransferase 1)
- EIF2AK1 (eukaryotic translation initiation factor 2 alpha kinase 1)
- RAD23B (RAD23 nucleotide excision repair protein B)
- PPP1CA (protein phosphatase 1 catalytic subunit alpha)

Gene list: AA-56-QO38_0.01uM
Dose=0.01uM, (2-(2',6'-Dimethoxy)phenoxyethylamino)methylbenzo-1,4-dioxane, alpha1-Adrenoceptor Antagonists targeting ADRA1B (Novartis, 5685)
Link: https://pubchem.ncbi.nlm.nih.gov/compound/5685
